GSE100676_1_v_2_nitrate_human
Homo sapiens, Harmonizome dataset RummaGEO Drug Perturbation Signatures

human coronary artery smooth muscle cell passages 5 6 agent vehicle control hcasmc vs human coronary artery smooth muscle cell passages 5 6 agent cla hcasmc (RummaGEO, )

Study: GSE100676
Link: https://rummageo.com/term-search?q=GSE100676
Set type: drug perturbation
Association: gene-drug perturbation associations by differential expression of gene following drug perturbation
Measurement: gene expression by RNA-seq

Increased expression (1):
CTXN2

Decreased expression (2):
- INSIG1 (insulin induced gene 1)
- C4orf50 (chromosome 4 open reading frame 50)
